Organism: Homo sapiens
Source: CM4AI KOLF21J CRISPRi Gene Perturbation Atlas, Harmonizome

Up-regulated genes (52):
ADSS1 AHDC1 AKAP19 ASB18 ATP6V0A4 CAPRIN2 CPT1B DET1 DHRS4 DOCK10 EFHB GCSAML HDAC10 IL17C IMPDH1 ITPRIPL1 KBTBD11 KCNJ10 KDM2A KLHL21 LCMT2 MANSC1 MYD88 MYO1B NFKBIL1
NKRF NPY1R NRP1 ODC1 PACRG PAMR1 PAQR3 PGF PRPF8 RGS6 RHOU RPRML SH2D2A SLC9B2 SMN1 SOX6 THADA TOE1 TRAF6 TSPEAR TTC23L WDR24 ZNF316 ZNF497 ZNF667
ZNF800 ZSCAN12

Silenced gene: RPL10A
